Organism: Homo sapiens
Source: Harmonizome dataset LINCS L1000 CMAP Signatures of Differentially Expressed Genes for Small Molecules
Set type: small molecule perturbation
Association: gene-small molecule associations by differential expression of gene following small molecule perturbation
Measurement: gene expression by L1000 assay

Increased expression (10):
- TM4SF1 (transmembrane 4 L six family member 1)
- GDF15 (growth differentiation factor 15)
- ADH5 (alcohol dehydrogenase 5 (class III), chi polypeptide)
- BASP1 (brain abundant membrane attached signal protein 1)
- 1060P11.3
- RRS1 (regulator of ribosome synthesis 1)
- ERAP2 (endoplasmic reticulum aminopeptidase 2)
- DDIT4 (DNA damage inducible transcript 4)
- DAPK1 (death associated protein kinase 1)
- GALNT12 (polypeptide N-acetylgalactosaminyltransferase 12)

Decreased expression (16):
PEG10 LTF S100A8 CPE SHB SNX7 NPTX2 RARRES2 CSRP2 HBB PCP4 EFEMP1 NCAM1 GPM6B IDH2 DNAJB6

Gene set: BRD-A09828896_-666_HT29_6.0_h_10.0_um
